Set: GSE132369,GSE132371 3 V 0 CCCP HUMAN
Species: Homo sapiens
Database: Enrichr library RummaGEO DrugPerturbations 2025
Study: GSE132369, GSE132371
Set type: genes differentially expressed after treatment with a drug or compound
Resource: https://rummageo.com/

Up-regulated or higher (989):
HNRNPA0, CTBP2, COG5, TAF3, SPIRE1, G3BP2, ECI1, FOXF1, PSAT1, VMA21, NTN4, TMEM200C, AKT3, CDH2, LIN7A, RYBP, PCBP2, CEP20, PKP4, RBM15B, TRAPPC10, ABL1, KAT14, PRDX5, SLC38A1,
MKNK2, LARP6, ARK2N, DERL1, BLTP3A, RPRD1A, BCDIN3D, ATF4, BNC1, DGKI, NR1D2, HINT1, SIK2, BTBD3, EPRS1, MLLT6, NUP133, CCDC59, EPHX1, SYDE2, GZF1, ASAP1, PREPL, HEBP2, EPS8,
TARS1, RNF187, CCAR1, SRXN1, BLOC1S6, OSER1, TNFRSF10D, ADCY7, RRM2B, TTC21B, RASGRF2, XPO7, BGN, VPS33A, GPER1, ALCAM, H2AZ2, RAB14, PDE4A, AKNA, LTBP4, PPP4R3B, DSEL, UBIAD1, LOC102724428,
HINT3, PKIA, ACBD6, PRKN, ZNF32, SLC1A4, HSPA9, MEX3C, H1-0, RCAN2, EPAS1, DFFA, CITED2, CYREN, ATRAID, SLC12A6, ARHGEF2, ANKRD40, MTO1, ZHX2, FNDC3A, GLRB, PPP1R2, GNE, GALC,
NCOA7, PMEPA1, MFHAS1, BROX, PPP1R10, RAB12, CREG1, GABARAPL1, COXFA4, PTPRK, MAP3K2, COX19, IRF1, DIS3L, SENP3, MUSK, KCNT2, GSR, SART3, PPP1R15A, PLPBP, PHLDA1, F2RL2, DESI2, SLC7A11,
CEP120, SMAD9, DCAF17, SLC25A21, NSMCE2, FOXF2, GLS2, RAD23A, XIAP, FAM91A1, VLDLR, SEL1L3, TCF21, KLHL5, UNC5B, FIP1L1, AKIRIN2, CLCN4, SGPL1, PPP1CB, HNRNPUL2, CAAP1, ADAMTS5, IDH1, PCID2,
NFE2L2, MAP3K4, SMC6, RAP2C, RRP15, CLIP4, OSGIN1, CLASP1, PAFAH2, COLGALT2, PFN2, TEAD1, WASL, XPOT, DDR2, SLITRK6, AIFM2, PSIP1, MXD1, LMO7, CLIP1, VEZF1, AASDHPPT, HSF1, PLCB1,
MIURF, RNF41, VPS50, GATA6, GTPBP6, MMAB, JDP2, IMPACT, AASS, LARS1, TIPARP, KBTBD6, GPX8, EIF4G2, FAM168B, ARHGAP23, LYPD1, SLC7A5, STK32B, NCK2, AVPI1, GNA13, VAMP7, RCBTB1, MMP1,
STIM1, CARS1, IQCB1, TGFBRAP1, HEATR1, CGGBP1, SRP9, RAP1GDS1, DNAL4, MAPK6, DHFR2, LONP1, ZFP90, EPB41L5, USP46, PANK3, TERF1, TKT, SND1, FBH1, USP22, ZMYND11, KLHL27, TMTC1, GFPT1,
VGLL3, TBXAS1, ZNF621, ATXN1L, HEBP1, LONRF1, KCTD16, TBC1D5, FLRT2, CFAP73, SUPT16H, SAMD5, LEPROTL1, SLC25A37, ZBTB21, AHR, NUCKS1, RSL1D1, PLRG1, MFN2, TIGD2, CASP4, MAZ, SLC4A4, TMEM184C,
ZNF181, TAF6, YAP1, FASTKD2, HNRNPU, DDIT4, ZNF862, ECHDC1, BAG2, HSPD1, PTGR1, ALPK1, CACYBP, DYRK3, ETF1, STRN, COL15A1, ABHD5, MBD1, RRN3, BRPF3, MAPK9, MEGF9, SPART, NFYB,
API5, HIPK3, KRR1, C5orf24, AGPS, BAG5, WDR12, ATIC, PUM2, CLCN3, ATOH8, PELO, BDNF, SQSTM1, INTS7, SLC35F6, HAPSTR1, GFRA1, CSNK2A2, IMPDH2, XPR1, CCDC171, ITGA11, CASP1, AMIGO2,
FAM135A, RHEB, SALL1, YIPF4, BORCS5, ADNP, PLEKHM3, ZNF592, TLK1, PXK, QRICH2, MITF, NQO2, PCGF5, MBNL2, GARS1, GRB10, MRPL42, OCRL, TYW3, EIF1B, TENT5C, RNF220, ASB1, DENND5B,
CC2D2A, SNRPN, TCEAL9, RPS12, WNT5A, SETDB2, SCO1, MRFAP1L1, ZNF770, FDX1, TP53BP2, PRDM11, USP11, SAP30L, MTMR6, MMGT1, PEA15, PHGDH, IARS1, SLC30A1, CUL1, QKI, UBA2, TGFB2, CSNK1A1,
MON2, DPF2, FAM120A, CAPN7, LPGAT1, SLC25A36, CD55, PRKAB1, ZNF655, DAB2, PTEN, SUPV3L1, RNF139, NICN1, PTS, DZIP3, UBLCP1, ANP32A, SLC40A1, HPS4, RHOBTB3, MAPKAPK2, WWC3, PGRMC2, PCK2,
CDK15, SH3KBP1, YME1L1, MFF, OGA, IDS, SF3B3, TSEN15, TSC22D1, ETV5, TTC17, CCDC68, SENP5, METTL4, LMO4, COX18, COMMD2, NEK9, BLOC1S5, MTSS2, SYBU, PAPOLA, DNAJA3, GALM, CEBPG,
GNAQ, NDUFAF4, ANKRD28, PCDH1, PTPRM, DCAF10, NKAP, SLC6A9, PHTF2, FNBP1, ARHGAP28, RCC1, SFTPA2, ZNF761, TNFRSF10B, LRRC47, MGST1, SLC7A1, ARRDC1, ZNF397, ZNF746, TNFSF4, KIF5B, AP1AR, PDS5A,
KAZN, DEPP1, PLEKHH2, DNAJC1, FBLN5, ARL4D, PRRG1, DHX36, METTL15, SENP6, CSTF2, RNF146, DCLK2, MIA3, LSM8, CDC42EP3, TMEM106B, TBC1D14, CCDC14, TSC22D3, ZNF213, MOSPD1, CDC42SE2, EIF3J, SLFN5,
CUL3, PCDHGA7, RIMOC1, SMAD4, VPS37A, SLTM, SYNM, ZNF619, TNKS2, BCLAF1, TXN2, DVL2, USP19, MYLIP, USP8, ZNF331, TM6SF1, PARP6, VPS41, TK2, CDK13, ASDURF, SIPA1L2, NEK7, FTL,
DCAF13, BBX, TADA3, CAMSAP2, BTF3L4, PCDH18, PHC1, HIF1AN, SNX19, ABCE1, PLCB4, ZFR, PATZ1, CLIC4, SEMA3B, LHFPL6, LZTS3, RBM43, ZNF322, SEL1L, SH3RF1, AIMP1, XPC, RANBP9, IDE,
NABP2, CMTM6, LURAP1L, CYBRD1, REPIN1, FBXO10, ATP6V1G1, BAZ1B, ARL5B, AAGAB, TDP2, ALDH1L2, GOLT1A, SET, NGRN, ROCK2, DAND5, GPC6, FYRD1, SHMT2, CREBRF, SV2A, MAP9, TUBE1, LIAS,
PITPNM2, REXO2, MTHFD2, ATXN1, WDR11, FBXO30, SIK3, ABHD4, FOXJ2, PYCR2, CALM2, UHMK1, SH2D4A, SOX12, PHF20L1, TLCD2, HAX1, ECH1, LUC7L2, MAMDC2, FYCO1, RNF20, MARS1, FZD6, GLCCI1,
THYN1, FOXC1, SDC2, MIDN, WWC2, LTAP1, ACD, TIGD5, C11orf58, LACC1, ZNF25, NCOA5, SHOC2, EIF3E, SGTB, PTPRN, PDZD8, PTAR1, KMT5A, MAP4K3, PSPH, SLC31A1, ID2, IRS1, TNPO1,
RHOBTB1, PRDM4, RPF2, LRRC1, SLC3A2, CTNNA1, GABPB2, ZFAND5, FAN1, ZZZ3, CDYL, GTF2IRD1, VPS8, ZBED11, RNF141, ARHGAP5, ZNF664, IL31RA, SLC41A1, KITLG, NCKAP1, NAA50, PRKAB2, ZNF174, NSMCE3,
TCEA1, FAM20B, TMEM17, PPP4R3A, TMEM192, LAMB1, PHF1, MIOS, CEP164, EDIL3, NOLC1, PAWR, NPM1, TALDO1, RBM18, ATP6V1C1, AARS1, ACVR1, EDNRA, OPN3, ZNF496, TMEM47, SARS1, NDFIP2, ZSCAN29,
SKI, ZNF672, PIP4P2, SNTB1, GRPEL2, ZFYVE16, FLYWCH1, IGF2, MAFG, NPC1, ZEB2, SEC63, KIF13A, ENTPD4, C8orf88, GADD45A, PPM1B, SLC33A1, DLC1, DPH3, KLHL8, ZNF367, PATL1, ASNS, RUNX1T1,
PBRM1, ZNF768, RDX, RC3H2, SYNE3, HDAC4, INKA2, HDIP1, SLC23A1, NIBAN1, SMIM13, IL1RAP, NQO1, HSPA13, RAPH1, DCAF16, ARPC5, STK24, CNOT10, ALDH2, TOMM20, TWSG1, PLPP3, SLC1A5, WASF2,
CPSF2, CYFIP2, ZFP36L2, ATN1, AZIN1, TP53, ISCU, ATG16L1, DIRAS1, NUMA1, BRD3, PIR, OSBPL6, CUL5, GTF2IRD2B, PRNP, EXOC6B, TP53INP1, MLLT3, PPP1R3F, PDGFRB, STXBP5, C5orf22, ZNF362, EFEMP1,
CDV3, HMGN2, SMAD7, SRPRA, HMGB3, OLR1, TWF1, RRP1B, RAB23, SYT15B, YTHDF2, C22orf23, FERMT2, NR3C1, KLHL2, ALPK2, JADE3, YARS1, LPAR1, LRRC37A3, PTCH1, CHRM2, PRMT3, ODR4, ANTXR1,
MTCL1, INTS15, LOC102724560, GLT8D2, DSCAM, ZNF333, NECTIN3, TRAM1, ALDH3B1, ZNF605, RCAN1, EIF2S3, KSR1, ZNF48, ITPK1, ZNF532, ZMAT3, HMGN1, ZKSCAN8, CCSER2, ID1, LEPROT, BTRC, SRGAP2B, IFRD1,
EPHA4, ARMC9, ZBTB4, RTL6, SBF1, RNF6, FLOT1, CDC42EP1, HS6ST1, TRUB1, MRPL51, MKX, ALKBH8, CARD16, ATF3, SNRK, TBCK, TES, NARS1, MCAM, TGFBR1, UPF3A, POLR3E, AGBL5, SMARCA5,
TXNRD1, SESN2, KDELR2, ZNF623, ERBIN, PHF2, TCF12, RDH10, FBXL17, PDE1C, RAVER2, LYRM7, POGK, GATAD1, MTNAP1, NCOA1, LDHB, ZNF23, ITPKC, CCPG1, RAB21, CEP104, CIAO1, ENAH, JADE1,
TNPO3, MTX3, DDIT3, FAM217B, PCDHB16, PRKAR2B, STOM, DLG1, RFLNB, MFAP4, ZFP41, SAR1B, IPO5, WSB2, RAD50, ADM2, FOXN2, PPTC7, IRAK1, MORN4, H3-3B, COX15, PTPDC1, KLC3, ACAP2,
NUDT4, PPIL1, PNO1, TMEM38B, TMX4, ERP29, MICALL1, GHITM, DYNLL2, ZFP62, TUT4, SMARCAD1, CMKLR2, CFAP97, PDE5A, HYOU1, RND3, PTPRG, HINT2, PPP1R26, ZRANB1, FBXW4, PRKCE, HNRNPK, TMEM267,
PAPSS2, CTDSPL, HEATR6, PROSER1, SPNS1, CNNM2, QRSL1, MAPK1, RNF216, MECP2, WARS1, ZBTB38, CHCHD3, KEAP1, HABP4, ADO, ARHGAP9, GOLM1, MRPL49, UBTF, UBE2D3, ITGA1, CRK, SPRING1, CUL4A,
LRRC58, PCMTD1, MRPL19, EIF1, SMARCA2, SLC25A15, SLC48A1, AHRR, AFF3, LRP12, ZC3H7B, FXR1, CBX4, UPF3B, ZNF28, FGF13, MOCOS, R3HDM2, ACSL3, EYA4, NCDN, EFR3A, PABPC4, MBNL1, FBXO42,
TRIB3, FAM13B, RAPGEF2, ICE2, NSMAF, PM20D2, NNMT, MEF2A, SKIL, RAPGEF1, FBXL5, EDEM1, TFPI, ADCY8, PCNA, MTMR2, LATS1, TAX1BP1, RBM23, ARIH1, H2AC6, GNAI1, FST, PSMA4, ID3,
RRAD, LRPPRC, BRD4, PAMR1, PRKACB, STK38, KLHL20, ASF1A, ZFYVE9, TXNL1, MAT2B, CSDE1, UBL4A, LZTS2, PPM1D, PKN2, CEP57, CERK, EIF2S2, CHST3, CNBP, TRIAP1, AJUBA, SLC12A8, GCLM,
MATR3, ARL8B, DR1, EIF5, PXDC1, ZNF804A, GCC1, APPBP2, H1-2, JOSD1, COX7A2L, ATXN2L, MID1IP1, RPS6KA2, CEACAM19, AP4E1, SLC16A14, NT5C2, DDX10, SGCG, CTCF, ABCC3, MAP7D3, PMS2, CIZ1,
PLAGL2, STRN4, ELF4, FBXW11, NHLRC2, SMOC1, METTL6, KCTD15, MRPS16, VGLL4, CCNI, SAV1, NFX1, KCMF1

Down-regulated or lower (1446):
AACS, ABCA2, ABHD12, ABLIM1, ABLIM3, ABTB2, ABTB3, ACAD9, ACADVL, ACLY, ACOT7, ACP2, ACP3, ACSF2, ACSL4, ACSL5, ACTG2, ACTR1A, ACTR1B, ACTR3, ACVRL1, ADAM12, ADAM15, ADAM19, ADAM23,
ADAM33, ADAM9, ADAMTS12, ADAMTS2, ADAMTS6, ADAMTS8, ADAMTSL1, ADAMTSL4, ADARB1, ADD3, ADGRB2, ADGRE5, ADGRG1, ADIRF, ADM, ADPGK, AEBP1, AFMID, AGRN, AHDC1, AHSA1, AK4, AKAP12, AKR1B1, ALDH18A1,
ALDOC, AMPD2, AMPD3, ANGPTL4, ANK1, ANKRD13A, ANKRD33, ANKRD36, ANLN, ANO7, ANO8, ANPEP, ANXA2, ANXA6, AOX1, AP1B1, AP1M1, APAF1, APCDD1, APLN, APLP1, APOBEC3C, APP, ARCN1, AREG,
ARFGAP1, ARFRP1, ARHGAP1, ARHGAP22, ARHGAP29, ARHGEF25, ARHGEF4, ARHGEF40, ARLN, ARPC1B, ARPC2, ARPC3, ARRB1, ARRDC2, ARRDC4, ARSA, ASIC1, ASL, ASPH, ASPHD1, ASPM, ASXL1, ATAD3A, ATG16L2, ATG2A,
ATG7, ATL1, ATP13A3, ATP1A4, ATP2B4, ATP5F1A, ATP5MC3, ATP6V0A1, ATP6V0C, ATP6V0D1, ATP8B3, AURKA, AURKB, B2M, B4GALNT4, B4GALT1, B4GALT3, B4GALT7, BACE2, BATF2, BCAM, BCAR3, BCKDHA, BCKDK, BCL3,
BCR, BDKRB1, BDKRB2, BHLHE40, BID, BIRC3, BIRC5, BMP1, BMP10, BMP2, BMPER, BNIP3, BOK, BORCS8, BPNT2, BRIP1, BRK1, BST2, BTN2A2, BTN3A2, BUB1, BUB1B, BZW2, C11orf96, C14orf132,
C1GALT1, C1QTNF1, C1QTNF2, C1RL, C2CD2, C2orf92, C3, C3orf52, C6orf132, CA12, CA9, CABIN1, CABP1, CACNA1A, CACNB3, CALCOCO1, CALM3, CALR, CAMK2N1, CANT1, CAP1, CAPN1, CAPZB, CARD10, CASP3,
CASS4, CASTOR2, CAV1, CAVIN1, CAVIN4, CBLN3, CCBE1, CCDC3, CCDC50, CCDC9B, CCL2, CCL20, CCN4, CCNB1, CCND1, CCNE1, CCNF, CCR7, CD109, CD151, CD248, CD274, CD276, CD36, CD4,
CD59, CD63, CD68, CD82, CD83, CD9, CD99, CDA, CDC20, CDC25C, CDC42, CDC42EP2, CDC50A, CDCA2, CDCA8, CDCP1, CDH13, CDH4, CDK2, CELF2, CEMIP, CENPE, CENPF, CENPT, CEP55,
CERCAM, CES4A, CFB, CFLAR, CHD1L, CHI3L1, CHID1, CHN1, CHPF2, CHRDL2, CHRNA1, CHRNB1, CHST11, CHST2, CHTF18, CIDEA, CKAP2L, CLCA2, CLDN11, CLDN4, CLEC11A, CLEC14A, CLEC1B, CLEC3B, CLIC1,
CLIC6, CLIP2, CLMB, CLMP, CLSTN1, CMYA5, CNIH3, CNN1, CNTNAP1, COG1, COL11A1, COL13A1, COL17A1, COL1A1, COL1A2, COL27A1, COL3A1, COL5A1, COL5A3, COL6A1, COL6A2, COL8A1, COLGALT1, COPA, COPB2,
CORIN, CORO2B, CORO6, CORO7-PAM16, COXFA4L2, COXFA4L3, CPA4, CPNE1, CPPED1, CRABP2, CRH, CRIP2, CRISPLD2, CSDC2, CSF1, CSF2, CSF3, CSPG4, CSRNP1, CTNNAL1, CTNNBIP1, CTSB, CTSK, CTSS, CUL7,
CXADR, CXCL1, CXCL10, CXCL12, CXCL2, CXCL3, CXCL5, CXCL6, CXCL8, CYBA, CYFIP1, CYGB, CYP2S1, DAD1, DAG1, DAXX, DBN1, DBNDD1, DBNL, DCBLD1, DCBLD2, DCN, DDB1, DDIT4L, DDR1,
DDX41, DDX60, DENND5A, DEPDC1, DGAT2, DGKA, DHCR24, DHCR7, DHDDS, DHFR, DHX58, DIAPH1, DKK2, DLGAP5, DNAJC5, DNASE1L1, DNMT1, DNPEP, DOCK10, DOCK4, DOCK5, DOP1B, DPF3, DPP4, DRAM1,
DRAP1, DSE, DSN1, DSPP, DTL, DTX3L, DTX4, DUSP4, DUSP5, DUSP6, EBI3, ECE1, ECM1, EDN1, EEF1A1, EFEMP2, EFHD2, EFNB1, EGLN3, EGR1, EGR2, EHBP1L1, EHD1, EHD2, EHD4,
EHF, ELAC2, ELF3, ELL, ELMOD1, EMC9, EMILIN1, EMP1, EMP2, EMP3, ENC1, ENDOD1, ENG, ENO1, ENO2, ENPP1, ENTPD6, EPB41L1, EPB41L3, EPHB2, EPHX4, EPOR, EPSTI1, ERCC1, ERCC2,
EREG, ERGIC1, ERLIN1, ERO1A, ERRFI1, ESM1, ESPL1, ETF1, ETS1, EVC, EXT2, EXTL1, EXTL3, F11R, F2R, F2RL1, F3, FAM107B, FAM13A, FAM162A, FAM168A, FAM171A2, FAM180A, FAM219A, FAM234B,
FANCA, FAXDC2, FBLN1, FBXL2, FBXO32, FBXO41, FCHSD1, FEN1, FGD6, FGF1, FGF11, FGF5, FGFR1, FGFR4, FIBCD1, FIBIN, FILIP1L, FKBP10, FKBP11, FKBP1A, FKBP2, FKBP9, FLOT2, FLRT3, FMNL2,
FMNL3, FMOD, FN1, FOSL1, FOXL1, FRMD4A, FRMD6, FRMD8, FSCN1, FUCA1, FUOM, FURIN, FUT8, FZD8, G0S2, G6PC3, GABBR2, GABRA2, GALNT11, GALNT18, GALNT2, GALNT5, GALNT6, GAPDH, GAS6,
GBA1, GBP1, GBP2, GCNT2, GFPT2, GFUS, GGCX, GGT5, GINM1, GINS4, GIPC1, GJA3, GJB2, GJD3, GLIPR1, GLMN, GLMP, GLRX, GLT8D1, GLUL, GLYAT, GM2A, GMIP, GMNN, GMPPA,
GNAI2, GNG2, GNL2, GNPDA1, GNPTAB, GNS, GPAT4, GPR153, GPR176, GPR68, GRAMD1B, GRAMD2B, GRK5, GSN, GSTO1, GSTT2B, GTSE1, GYS1, H2AJ, HACD1, HAPLN3, HAS2, HBE1, HBEGF, HELZ2,
HEPHL1, HERC4, HERC5, HERC6, HEXB, HGSNAT, HHIP, HHIPL1, HIC1, HIC2, HIF1A, HILPDA, HIVEP3, HJURP, HLA-B, HLA-E, HM13, HMGA1, HMGA2, HMGCS1, HMMR, HOOK2, HOXB3, HOXB5, HPCAL1,
HRNR, HSD11B1, HSP90B1, HSPA1A, HSPA2, HSPA8, HSPB1, HSPB6, HYAL2, HYI, ICAM1, ICAM5, IDH2, IER2, IER3, IFI27, IFI27L2, IFI30, IFI35, IFI44, IFI44L, IFI6, IFIH1, IFIT1, IFIT2,
IFIT3, IFITM1, IFITM2, IFITM3, IFNGR2, IGF2BP3, IGFBP2, IGFBP3, IGFBP4, IGFBP5, IGFBP6, IKBKE, IL1A, IL1B, IL1R1, IL32, IL4I1, IL4R, IL6, IL7R, ILK, IMPA2, INCENP, INF2, INHBA,
INHBB, INMT, INPP5D, IQGAP1, IQGAP3, IRAK2, IRAK3, IRF7, IRF9, ISG15, ITGA3, ITGA5, ITGA6, ITGA7, ITGB1, ITGB3, ITGB5, ITGBL1, ITM2C, ITPR3, ITPRID2, IVNS1ABP, JAM2, JPT1, JPT2,
JUN, JUP, KCNA3, KCNC3, KCNH8, KCNJ15, KCNK1, KCNK2, KCNK6, KCTD11, KCTD4, KDELR1, KDELR2, KDELR3, KDM3A, KIAA0319L, KIAA1191, KIAA1755, KIF11, KIF14, KIF18B, KIF20A, KIF23, KIF3C, KIF4A,
KIF5A, KIFC1, KISS1, KLF10, KLF6, KNTC1, KPNA2, KRT15, KRT19, KRTAP1-5, KRTAP2-3, L1CAM, LAMA1, LAMA4, LAMA5, LAMB3, LAMC2, LAP3, LCE1F, LCE2A, LCE2B, LCE2C, LDHA, LDLR, LDOC1,
LEPROT, LGALS1, LGALS3, LGALS3BP, LGALS9, LGR4, LIF, LIPG, LLGL1, LMBR1, LMF2, LMNB2, LMOD1, LMTK3, LOC112694756, LOX, LOXL1, LOXL2, LOXL4, LPCAT1, LPIN3, LPXN, LRIG1, LRP10, LRP5,
LRRC15, LRRC17, LRRC32, LRRC59, LRRC8A, LY6E, LYN, LYPLA1, MAFB, MAFF, MAFK, MAGED1, MAGED4, MAN2B1, MANF, MAP1S, MAP2K1, MAP2K3, MAP3K11, MAP3K7CL, MAPK13, MAPK3, MAPKBP1, MARCHF3, MARCKSL1,
MBOAT7, MCEE, MCFD2, MCL1, MCM4, MCM5, MCM7, MDGA1, MEAK7, MED15, MED25, MEDAG, MEGF6, MEIS1, MEST, MFGE8, MGAT5, MGLL, MICA, MICAL1, MIER2, MINDY4, MKI67, MLEC, MLKL,
MMP1, MMP10, MMP12, MMP14, MMP24OS, MMP3, MMS19, MNMIP1, MOB3A, MOV10, MOXD1, MPDU1, MPP4, MRGPRF, MRGPRX3, MRGPRX4, MRPL17, MRPS24, MRPS6, MSN, MT1E, MT1X, MT2A, MTCH1, MTMR11,
MTSS1, MUC1, MVP, MX1, MX2, MXD4, MXRA5, MYADM, MYBBP1A, MYBL1, MYCBP2, MYCT1, MYD88, MYDGF, MYH16, MYL12A, MYL12B, MYL6, MYL9, MYO18A, MYO1B, MYO9B, MYOCD, MYORG, MYPN,
NAB1, NAGA, NAGLU, NAMPT, NAT8, NAV1, NAV2, NCAPG, NCEH1, NCF2, NDC80, NDRG1, NDRG3, NDST1, NECTIN2, NEDD4L, NES, NF2, NFATC2IP, NFE2L3, NFKB1, NFKB2, NFKBIA, NFKBIE, NFKBIZ,
NKX3-1, NLGN2, NLRC5, NME2, NME4, NNAT, NOG, NOL6, NOX4, NPAS2, NPEPPS, NPTX1, NR2F2, NREP, NRG1, NRGN, NRK, NRP1, NT5E, NTAN1, NTNG2, NTSR1, NUAK2, NUCB1, NUMB,
NUSAP1, NYAP1, NYNRIN, OAF, OAS1, OAS2, OAS3, OGDH, OGFOD3, OGFR, OPTN, OR51M1, ORMDL2, ORMDL3, OSBPL5, OSR1, OSTC, OTUB2, OXTR, P3H1, P3H3, P3H4, P4HA1, P4HA2, P4HB,
PAFAH1B3, PAG1, PALM2AKAP2, PANX1, PAPSS1, PARP1, PARP10, PARP12, PARP14, PARP9, PAX8, PBXIP1, PCDHGA12, PCMT1, PCOLCE, PCSK7, PDCD1LG2, PDCD5, PDE4C, PDE8B, PDGFRL, PDIA3, PDIA4, PDIA5, PDIA6,
PDLIM1, PDLIM4, PDLIM7, PDPK1, PEDS1, PFKFB3, PFKFB4, PFKL, PFKM, PFKP, PFN1, PGAM4, PGGHG, PGK1, PGM1, PGM2L1, PGM3, PGM5, PHETA2, PHF21A, PHKA1, PHLDA2, PHLDB1, PIANP, PIEZO1,
PIGS, PIK3IP1, PINK1, PIP5K1C, PITPNC1, PKM, PKN1, PLA2G15, PLA2R1, PLAT, PLAU, PLAUR, PLBD2, PLCB3, PLCXD1, PLEKHA4, PLEKHA6, PLEKHG5, PLEKHJ1, PLEKHN1, PLIN2, PLIN3, PLK1, PLOD1, PLOD2,
PLP2, PLPPR2, PLS3, PLSCR1, PLSCR3, PLTP, PLXNA3, PLXNB3, PMEL, PML, PMM2, PMP22, PODXL, PODXL2, POFUT1, POFUT2, POLD4, POM121C, POMGNT1, PON2, POSTN, POTEF, POU2F2, PPFIA3, PPFIA4,
PPFIBP1, PPIB, PPIC, PPIF, PPL, PPM1J, PPP1R13L, PPP1R14A, PPP1R3C, PPP3CA, PPP4C, PPP4R4, PPY, PRC1, PRDX4, PRKG2, PROC, PROCR, PROSER2, PRPF38B, PRPS2, PRR11, PRR5L, PRRC1, PRSS35,
PSD4, PSG2, PSG4, PSG5, PSG7, PSG8, PSG9, PSMD2, PSMD3, PSME2, PTCHD4, PTGER4, PTGES, PTGIR, PTGIS, PTGS1, PTGS2, PTPRA, PTPRB, PTPRE, PTPRF, PTTG1, PTTG1IP, PTX3, PVR,
PXDN, PYCR3, PYGL, QPCT, QPRT, RAB11A, RAB13, RAB1B, RAB3D, RAB5B, RAB6B, RABAC1, RABGAP1L, RABGGTA, RAC2, RACGAP1, RAI1, RAI14, RALB, RAP1GAP2, RAPGEF3, RAPGEFL1, RASD1, RASSF1, RBM3,
RBPJ, RCN3, REC8, RECK, RECQL, REEP2, REEP3, RELB, RELT, RFX5, RFX8, RGCC, RGMB, RGS10, RGS4, RGS5, RHBDF1, RHBDF2, RHBDL2, RHOA, RHOB, RHOC, RHOJ, RIGI, RNASEH2A,
RNF215, RNF31, ROBO4, RORA, RPL12, RPL22L1, RPL27, RPN1, RPS15A, RPS6KA4, RRAD, RRAGA, RRAS, RRBP1, RRM2, RSAD2, RSU1, RTL8C, RTN2, RYR1, S100A10, S100A13, S100A4, S100A6, S100A9,
S1PR2, SAA2, SACK1D, SAMD9, SAMHD1, SARNP, SBNO2, SCARA3, SCD5, SCG2, SCGB1D1, SCO2, SCRN1, SCUBE3, SDC4, SDF2L1, SDK1, SEC14L2, SEC23A, SEC24A, SEC24D, SEC31A, SELENBP1, SELENOW, SEMA3A,
SEMA3C, SEMA3F, SEMA4B, SEMA4F, SEMA6D, SEMA7A, SEPSECS, SEPTIN9, SERF2, SERINC2, SERPINA9, SERPINB2, SERPINB4, SERPINB7, SERPINE1, SERPINF1, SERPING1, SFRP1, SFXN3, SGK1, SH3BGRL3, SH3RF2, SH3TC2, SHANK1, SHFL,
SHISA5, SHPK, SHROOM2, SIDT2, SIL1, SIPA1, SIPA1L3, SLC11A2, SLC14A1, SLC15A4, SLC16A13, SLC16A3, SLC16A4, SLC17A5, SLC17A9, SLC1A1, SLC20A1, SLC20A2, SLC22A17, SLC22A23, SLC22A4, SLC25A6, SLC27A1, SLC29A1, SLC29A2,
SLC2A1, SLC2A3, SLC2A6, SLC31A2, SLC35B2, SLC35C1, SLC35E3, SLC35E4, SLC35F3, SLC37A2, SLC37A3, SLC38A5, SLC39A13, SLC39A14, SLC39A7, SLC43A3, SLC46A1, SLC5A3, SLC66A2, SLC6A15, SLC6A6, SLC7A8, SLC9A7, SLCO4A1, SLPI,
SMAD3, SMAGP, SMIM3, SMTN, SMURF2, SNCG, SNX3, SNX8, SOCS1, SOCS3, SOD2, SOD3, SORCS2, SOX11, SOX9, SP100, SP140, SPARC, SPATA13, SPATS2, SPC24, SPG7, SPINT1, SPOCD1, SPON2,
SPRED3, SPTLC2, SQLE, SQOR, SRD5A3, SREBF2, SRGN, SRPK1, SRPX, SRPX2, SRSF2, SSC5D, SSH2, SSH3, SSR2, SSR3, ST3GAL2, ST6GALNAC4, STAG3, STARD13, STARD4, STARD8, STAT1, STAT6, STBD1,
STC1, STEAP1, STEAP3, STING1, STK10, STK17A, STK25, STMN1, STMN3, STRIP2, STX12, STX1B, SUGP2, SULT1C4, SUN1, SURF4, SUSD2, SYNPO2, SYNPO2L, SYT7, SYTL2, TAC3, TAC4, TACSTD2, TAGLN,
TAGLN2, TAGLN3, TAPBP, TBC1D10A, TBC1D17, TBC1D2, TBC1D25, TBC1D4, TBC1D8B, TBC1D9B, TCAF2, TCIM, TCIRG1, TCTA, TDP1, TELO2, TFDP1, TFPI2, TGFB1, TGFB1I1, TGFBI, TGFBR2, TGFBR3, TGM2, THBD,
THBS1, THY1, TIAM1, TIMP2, TIMP3, TK1, TLCD3A, TLR2, TMBIM1, TMED2, TMED3, TMED9, TMEM106A, TMEM119, TMEM131L, TMEM132A, TMEM132B, TMEM158, TMEM165, TMEM171, TMEM179B, TMEM184B, TMEM200A, TMEM204, TMEM214,
TMEM25, TMEM255B, TMEM35A, TMEM44, TMEM51, TMEM86A, TMEM94, TMSB10, TMSB4X, TMX1, TNFAIP2, TNFAIP3, TNFAIP6, TNFRSF1B, TNFRSF6B, TNFRSF9, TNFSF10, TNFSF15, TNIP1, TNNC1, TNNT1, TNS1, TOMM40L, TOP2A, TOP6BL,
TOR1B, TP53I11, TP53I3, TPBG, TPI1, TPM2, TPM3, TPST2, TPX2, TRAF5, TRAPPC1, TREM1, TRIB1, TRIM14, TRIM21, TRIM36, TRIM55, TRIOBP, TRIP13, TROAP, TRPC4AP, TRPM4, TRPV2, TSLIG3A, TSPAN13,
TSPAN14, TSPAN31, TSPAN5, TSPAN9, TTK, TTYH3, TUBA1A, TUBA1B, TUBB3, TUBB6, TUBG2, TXNDC15, TXNDC5, TXNIP, UACA, UBA6, UBA7, UBD, UBE2C, UNC93B1, USP18, USP53, USPL1, UXS1, VASP,
VAT1, VAT1L, VCP, VDAC1, VEGFC, VEPH1, VGF, VIM, VKORC1, VMP1, VNN1, VOPP1, VPS72, VSTM4, WDR41, WDR54, WEE1, WIPI2, WLS, WNK4, WNT16, WNT5B, WSB1, WWC1, XAF1,
XDH, XIRP1, XYLT2, YES1, YIF1B, YIPF2, YPEL3, YWHAH, ZC3H12A, ZDHHC13, ZDHHC18, ZDHHC8, ZDHHC9, ZEB1, ZMIZ2, ZMYND8, ZNF207, ZNF395, ZNFX1, ZP4, ZSWIM4
